# Tcf3 Deficiency mouse GSE43224 sample 298

Organism: Mus musculus
Source: Enrichr library Gene Perturbations from GEO
Set type: genes differentially expressed after knockdown, knockout, mutation or overexpression of the named gene
Resource: http://www.ncbi.nlm.nih.gov/geo/

Up-regulated or higher (255):
Actb Actg1 Adgrg5 Afp Ahr AI447881 AI467606 Akna Akr1a1 Alb Arhgdia Arl4c Arln Arpc2 Atp5f1b Atp5f1c Atp5f1e Atp5mc3 Atp5mk Atp6v0e Atp6v1f Atp8b4 B2m Basp1 Bud31
Calm1 Ccnb2 Ccr6 Cct7 Cd164 Cd34 Cd52 Cd53 Cd81 Cdk2ap1 Cdk4 Cfl1 Ciao2b Clnk Cmtm7 Cnn2 Cnpy2 Coro1a Coro7 Cotl1 Cox4i1 Cox5b Cox6a1 Cox6b1 Cox7a2
Csde1 Cstb Ctsc Ctss Cyba Cyc1 Dctn3 Dpy30 Egln3 Elob Emb Emp3 Eno1b Erdr1x F2r Fabp5 Fau Fcer1g Fcgr3 Fdx1 Ffar2 Fnta Ftl1 Gal Gapdh
Gata3 Gm10268 Gm10482 Gm12481 Gm16374 GM3601 Gm5526 Gm6788 Gm8225 Gm9790 Golm1 Gpx1 Gsn Gzmb H2-D1 H2-K1 H2-L Hba-a2 Hbb-b1 Higd2a Hint1 Hmga2 Hmgn1 Homer2 Hsp90b1
Hspa1a Hspa1b Hspd1 Icos Ifitm1 Ifitm2 Ifitm3 Igfbp4 Ikzf2 Il2rg Isyna1 Itgb2 Itgb7 Itm2c Kxd1 Laptm5 Lasp1 Ldhb Lgals1 Lgals3 Limd2 Lmo4 LOC100504949 Lpar6 Lsp1
Magoh Marcksl1 Mdh2 Mrpl22 Myadm Myl12a Myl12b Myl6 Myo1g Ndfip1 Ndufa13 Ndufa3 Ndufs6 Ndufv3 Niban1 Nme1 Nme2 Nt5c Oaf Oaz1 Oaz1-ps Pafah1b3 Pdcd1 Pfn1 Pgam2
Piezo1 Pkm Plp2 Polr2g Polr2l Ppdpf Ppia Ppib Ppp1ca Ppp4c Prdx2 Prr13 Psma7 Psmb3 Psmb5 Psmb6 Psmc2 Psmc3 Psmc4 Ptma Rac2 Rapgef2 Rexo2 Rnf145 Rnh1
Romo1 Rpl10a Rpl13a Rpl14-ps1 Rpl19 Rpl22 Rpl23 Rpl35a Rpl36 Rpl36al Rpl41 Rpl9 Rplp0 Rplp1 Rps16-ps2 Rps18-ps6 Rps2 Rps27l Rps6-ps4 Rps6ka1 Rps6ka3 Rpsa S100a10 S100a4 Sar1b
Scart1 Sec11a Sec61g Selenop Selenow Selplg Serf2 Sgk1 Sh2d1a Shisa5 Skp1 Slc22a3 Slc25a4 Snap47 Snrpe Snrpg Sptssa Srgn St6gal1 St8sia4 Taf10 Taldo1 Tbcb Tceal9 Tcf7
Tcp1 Timm13 Tma7 Tmem126a Tmsb10 Tmsb4x Tmx1 Tox2 Lcp1 Tpi1 Tpm4 Trappc2l Trf Trgv1 Tspan31 Tspo Ttr Tuba1a Tyrobp Ubb-ps Ubc Uqcrc1 Uqcrq Vcp Vim
Xlr4c Ywhab Ywhae Zbtb16 Zfp982

Down-regulated or lower (345):
Mcm6, Ptpre, Odc1, Myb, Bach1, Tsc22d1, Qdpr, Marcks, Man2a2, Sell, Lta4h, Rps8, Glod4, Emilin2, Ctse, Incenp, 1110038B12Rik, Elp2, Dtnbp1, Rpl22l1, Luc7l3, Hsdl1, Urod, Zc3hav1l, Larp4b,
Pfas, Rps4x, Taf9-ps, Alox5ap, Akr1c13, Hnrnpa2b1, Wnk1, Fbl, Atad3a, Pxn, Cldn2, Rps17, Camkk2, Rps25, Serinc3, Zfp692, Rheb, Ctla2a, Gar1, Mki67, Pa2g4, Gm2710, Cd3g, Gm8203, Hsp90aa1,
Xist, Lat, Arhgap11a, Dck, Amd1, Morf4l1-ps1, Hp1bp3, Slco4a1, Paics, Cdca7l, Rassf5, Gyg1, H2bc13, Adgrg1, Dynlt1a, Cdk6, Hnrnpk, Atp13a2, Aldh1b1, Rpl11, GM19558, Tkt, Uaca, Rxrb, Sf1,
H3c3, Syce2, Gmfg, Rps28, Morf4l2, Atp6v0c, Msi2, Rpl37rt, Hmgn2-ps1, Ptges3, Rpl27a, Nek9, Psmd6, Dhx15, Gm19696, Dnmt1, Eef1g, Prim1, Pkp4, Smyd2, Ammecr1l, Tmem131, Klhl9, Slc38a2, Rps23,
Mcm7, Rabgap1l, Depp1, Pdcd4, Srsf1, Aff3, Smc4, GM19420, Lck, 4930519L02Rik, Svil, Cox7a2l, Serpinb1a, Cnp, Ptgr1, Sp1, Tgtp1, Gm19579, H19, Pdgfrb, Lyl1, Snx17, Rpl23a, Bex6, Ppic,
Gm5805, Mat2a, Anp32e, Ets1, Fbp1, Nup85, Hemgn, Anapc5, Rab44, Cdt1, Dnajc7, Ddx39b, Bhlhb9, LOC381765, Cks2, Adgrg3, Rnps1, Pole, Hpf1, Rpl21, Nop10, Rpl7a, GM20253, Nup62, Cbx3,
Rgcc, Prpf19, Hnrnpr, Rpl7, Rps26, Hnrnpa3, Ifi47, Plac8, Rab38, Snhg6, Snord47, Wdr45b, Gm7536, Gm12191, Mcm4, Smarcd2, Sh3bgrl, Notch1, Tspan13, BC023969, AI506816, Stard7, Anp32b, Gm2897, Nudcd2,
1810073O08Rik, Dock10, Dnajb1, Idi1, 9630010G10Rik, Dvl1, Taf1c, Nedd4, E430024C06RIK, Rbmxl1, Cdca8, Trim27, Dtymk, D5Ertd255e, Sh2d5, Pgls, Fam78a, Rps27a, Crip1, Xbp1, Fyb1, Rpl17, Rps7, Inpp5b, Rpl6,
Tuba4a, Dnmt3b, Ccnl1, Gfi1, Mcub, Cat, Cd3e, Mta3, Arglu1, Msh6, Nfe2, Pabpc1, Hnrnpdl, Plcg2, Matr3, Srsf6, Gm13430, 6030422H21Rik, Sstr2, Rpl38, Ezr, Cd48, Hnrnpa0, 1200015M12Rik, Ripor1,
Rpl26, Eif3c, Armcx3, Zbtb18, Naf1, Rps20, Rrs1, Etv6, Hnrnpul1, Gng10, Ythdc1, Ybx3, Snhg8, Plekha7, Gm4076, Rps29, Lbr, Kcnn4, H2ax, LOC100503721, Lyar, Topbp1, Rpl13, Bltp2, Brca2,
Ptbp3, Phgdh, Acsl5, Hgh1, Pcna, Tbc1d9b, 6820431F20Rik, Rbbp7, Nop56, H4c3, Elovl5, AI451458, Ptger4, Sash3, Gcsh, Eif3f, Mknk2, Gm10335, Prpsap1, Cnn3, Larp1, Usp1, Gnl3, Srrm2, Impdh2,
Eprs1, Dek, Trgv3, Tsr1, Eef1b2, Fth1, Capza2, Trim28, Rps5, Il17rb, Ampd2, Ccnd2, AU020206, Tdg-ps, Tipin, Chdh, Mthfd1, Gas5, Tuba1b, Gzma, C1qbp, Nutf2, Fen1, Hmgcs1, Ly6e,
Fam117a, Srsf7, Rps6-ps2, Hmgb1, Eeig2, Rsrp1, Atp1b3, Apex1, Gltp, Rp9, Bloc1s2, Tns3, Thy1, Macroh2a1, Pgk1, Rbm3, Mzb1, Tmem176b, LOC100503055, Eif3e, Dtx3l, Rps13, Ddx17, Cnbp, Nup37,
Gbp7, LOC665506, Ube2e1, Uck2, Capn5, Mpzl2, LOC100505173, Hirip3, Snhg4, LOC100044627, Nap1l1, Bcl11b, Chsy1, Gas2l3, Pbk, Aldh9a1, Stmn1, H2ac23, BC035044, Cct5

Study: GSE43224
